Set: Cdc42 Rac1 Cdgap Co-Repressor GSE86301 1
Species: Mus musculus
Database: Enrichr library RNAseq Automatic GEO Signatures Mouse
Study: GSE86301
Set type: genes differentially expressed between conditions of a GEO RNA-seq study

Up-regulated or higher (250):
Gm8226 Enah Atp1b1 Abca3 Gnai1 Mpc1 Zfp318 Shroom1 Steap2 Ugt1a8 Igfbp7 Rtn3 S100a16 Cys1 Kif12 Llgl2 Nherf2 Arhgef26 Shank2 Slc17a2 Camk2n1 Rasgrp3 Gm8174 Rbp4 Sall3
Arhgdib Slc39a4 Tdrkh Sh3rf2 C3 Sncg CAAA01147332.1 Aplp1 Tgfb2 Rhou Pgap4 Hnf1b Fermt1 Megf9 Snrpn Adgrg1 Nfkbie Afm Zfp2 Ugt1a6b Il6st Ehf Myrf Vapa Pik3c2g
Clu Tspan8 Slc16a2 Flrt1 Adamts1 Pigyl Dsg2 Ugt2b36 Celsr1 Tmem132a Dio3 Serpinh1 Pkhd1 Edn1 Sall2 Tfeb Anxa13 Cdc42ep1 Eml4 Gm28527 Tuft1 Plxnb1 Vsig1 Adora1 Coq2
Gm43302 Zfp109 Arhgap24 Dynlt1f Camsap3 Xlr3a Cdh1 Mtch1 Ccl7 Sh2d4a Spns2 Ivns1abp Hoxb3 Cyba Habp2 Cyp2c68 Vgll3 Slc17a1 Lrfn3 Nid2 Zfp91 Epdr1 Tmem144 Tspan33 Snrk
B230219D22Rik Npepl1 Gata6 Frmd4b Loxl2 Ffar4 Zfp72 Runx2 Foxj1 Cyp1b1 Fads2 Cbs Fam20c Efnb1 Zfp764 Col6a1 Cacul1 Kifc3 Zfp111 Ifngr1 Gca Fgfr2 Ca2 Spaca7 Pde9a
Tgfb3 Muc1 Adgrl2 Adap1 Lbp Slc40a1 Thbs3 Ring1 Pkdcc Fam149a Hmcn1 Zfp239 Ocln Fam20a Itga1 Cfh Rab11b Cdh16 Arid1b Galnt10 Bcam Auts2 Pank1 Sult1c2 Tgm2
Crb3 Vcam1 Cyp2c67 Atp2b4 Cbx7 Ltbp4 Akr1c19 Rbak Cav1 Ecscr Slfn2 H2az2 Fbxl22 Cd24a Epha7 1600012H06Rik Neurl1b Ugt1a7c Fmnl1 Dipk2a Vat1l Ddah1 Tgfbr1 Dennd1c Clmn
Cacna1g Ccl2 Tjp3 Dusp9 Keg1 Samd9l Lad1 Fn1 RP24-160I20.1 Paqr5 Btbd9 Nuak2 Glis3 Poglut1 Slc4a4 Pgcka1 Bicc1 Prr16 Exoc3l4 Rspo3 Slc16a12 Pira1 Pira2 Cxxc4 Trim46
Ms4a4a Prex2 Wnt4 Cgn Zfta Slc17a3 Hoxb8 Irs2 Sort1 Net1 D630003M21Rik Dmrt2 Ctdspl Tenm4 Tspan15 Myo1d Ttyh3 Gtf2i Ugt2b5 Nhsl2 Ermard Pea15a GM14548 Atp7b Cybb
P3h4 Tns1 Gc Shtn1 Ccn4 Smtnl2 Dapk1 Xkr9 Ccl28 Pkhd1l1 Rtn4rl1 Thra Gclm Cysltr1 Tox Atp8a1 Nfya Spata13 Tpm1 Mst1r Trf Rpl5 Zfp449 Atp9a Arhgap29

Down-regulated or lower (250):
1700012B09Rik, Abtb3, Acan, Ackr3, Acvr1c, Adcy7, Adgrg3, Afp, AI467606, Ak1, Aldh1l2, Aldh5a1, Angptl2, Anks1b, Ano3, Ano8, Apol7a, Apol9b, Aqp8, Arap3, Arhgap32, Arsb, Atg9b, Atp13a4, Avil,
B3galt1, Batf3, BC030500, Bcl2l15, Blcap, Bmp7, Bsn, Ca5b, Cacnb2, Cadps, Capg, Cavin3, Cbr1, Ccdc125, Ccdc9b, Cd300lb, Cd34, Cdh19, Cdh26, Cdhr2, Cdx4, Ces2e, Cgas, Chpf, Chrna7,
Chst1, Crabp1, Crct1, Crtam, Csn3, Csprs, Cyfip2, Cyp2a5, Cyth4, Dach1, Dbt, Dhrs9, Disp2, Dll4, Dnaja4, Dppa2, Dpys, Dusp22, Egr3, Eif4g3, Eml1, Eno3, Entrep1, Epcam, Erfe,
Evi2a, Evi2b, F2r, Fam171b, Fam228b, Fbn1, Fbxl16, Fhdc1, Foxa1, Foxf1, Gatm, Gdf11, Gjb5, GM10040, Gm10439, GM10718, Gm11427, Gm14137, Gm15080, Gm15091, Gm2635, Gm9732, Gna15, Gpc1, Gpr161,
Grk3, Gsta1, Gstk1, Havcr2, Hcfc2, Hsf3, Hspb8, Igfbp3, Irs1, Itga5, Itga6, Itgb7, Itprid1, Kcnk2, Kctd17, Khdrbs2, Kif21b, Kif5c, Klhl13, Klrc1, Krt5, Lamb1, Lgals3, Lgi2, Lgr6,
Lhx6, Lmx1a, Lpar1, Lrch2, Lrrc8c, Ly9, Mageb2, Majin, Mamld1, Mboat2, Mctp2, Mdm2, Mgat5, Micu2, Mlkl, Msrb2, Msx1, Nagpa, Nav1, Ndst3, Nkx6-1, Nlrp4e, Arc, Nopchap1, Notch4,
Nptx1, Nr1h4, Nrarp, Nrcam, Nt5dc3, Oas1a, Oasl1, Ophn1, Or2y7, P3h3, Pcdh7, Pcyt1b, Pde2a, Pdlim1, Peg3, Pla2r1, Plac8, Plekhg1, Pls3, Ppp1r26, Praf2, Prex1, Prickle1, Prkcb, Prkg2,
Procr, Prrg4, Prrx2, Prss12, Prss22, Prune2, Pgf, Ptpn22, Ptpn7, Ptprn, Qrfp, Rasl11a, Rcn1, Robo3, Rps6ka5, S100a13, S100a7a, Scg2, Sdc3, Sec14l1, Selp, Sema5a, Sema7a, Serpine2, Sh2d1b1,
Sh3kbp1, Shroom4, Slc17a6, Slc2a9, Slc37a2, Slc41a2, Slc8a1, Slc9a2, Slitrk5, Snx20, Soat1, Sorcs2, Sp100, Speer4d, St3gal6, Sulf2, Syn3, Tap1, Tbx3, Tceal8, Tek, Tm6sf1, Tmem163, Tmem185b, Tmem229b,
Tmem232, Tmprss11e, Tph2, Trem2, Trim62, Trim7, Trpv4, Tslp, Tspan11, Tspan6, Ttc9, Ubash3b, Vmn1r-ps128, Vmn1r139, Vmn2r129, Wdfy4, Wnt5a, Xlr, Zfp1005, Zfp365, Zfp503, Zfp518b, Zfp979, Zfp980, Zkscan7
